CPC014 HT29 6H-BRD-K49865102-10.0
Homo sapiens, Enrichr library LINCS L1000 Chem Pert

Set type: genes differentially expressed after treatment with a drug or compound
Resource: https://clue.io/

Up-regulated or higher (41):
EBP, GFPT1, TG, GPER1, GPAA1, PPIG, CCL22, IL12A, MBNL2, CEP97, CASP10, PTK2B, CBLL1, FLT1, DNAJC6, DYNC1LI2, CCNA2, CLN3, BTF3P11, ANKRD12, OXCT1, ELAVL1, ICAM3, CYP1A2, SKIC2,
LARP1, ZNF451, CASKIN2, CRB1, CD81, ACOX1, EP300, RPL18, DCAF11, ADH5, ALDH3B1, NTRK2, RETREG2, NR1H2, OXA1L, FLNA

Down-regulated or lower (88):
DDIT4 NIPSNAP1 FAM153A ABHD2 CEP290 AIP CYLD COBLL1 KAT7 TCERG1 BHLHE40 CTTN DPP6 CNNM1 GABRE MRPL19 FOLR1 AMACR DTNA TNIP1 HNRNPAB AURKA GAPDH EDEM3 ANXA11
CA4 CCR9 HDAC6 NRAS BMP15 DTNB ATP2C1 DOC2B CHMP6 LPGAT1 G3BP1 SH3BP5 CARMIL1 URI1 EIF5A MSH6 ARHGAP33 SMNDC1 RGS10 GDI2 CDC14B PRY CLEC7A FAM149B1 ABCA6
HLA-DRA PRAF2 SESN1 KHDRBS3 EXTL1 PRPF18 HBB AKR1B1 EED DR1 CDC40 CABIN1 LINC01565 GRM2 AGFG2 HS3ST1 H3C12 CD163 EDA ABCA5 ENPP1 H2BC8 CLPTM1 ALX3 HTR5A
ATP2B1 DIP2C GNA11 CDC42EP4 APMAP NPR2 JPT2 IL4R AHCYL2 DHRS9 NALF1 FUBP3 BBIP1
